Gene set: BRD-K37356599
Species: Homo sapiens
Database: Harmonizome dataset LINCS L1000 CMAP Chemical Perturbation Consensus Signatures
Set type: small molecule perturbation
Association: gene-small molecule associations by differential expression of gene following small molecule perturbation
Measurement: gene expression by L1000 assay

Increased expression (254):
TESPA1, ADA, AHSP, GCDH, TFDP2, HOXC10, TAL1, SLC4A1, METTL22, REEP5, BTF3P11, EPB42, FLAD1, NSFL1C, ZNF710, DDO, CD46, MLEC, PEX13, CEP70, AAMDC, TMCO1, TSPO2, HES2, PELO,
ALAS2, HBD, TIAL1, AMT, H1-2, SAMM50, SEC31B, CHD1L, PARP2, ABCC5, S100A5, ICAM4, RUNX2, WRAP73, BMP6, EMP2, NUP133, PREPL, MAST4, EI24, SV2A, HOXC8, SYPL1, GYPE, TYK2,
ARHGAP22, UBE2Q1, HCCS, PAFAH1B2, TEK, CHAT, DR1, TSLIG3A, TRAK2, ESRP2, CCDC15, SRPRB, SAC3D1, SUMO1, MYCN, PSME4, RHCE, PMM2, CLPB, FYB1, ETF1, TRAPPC12, CPSF6, RFXAP, SNPH,
ANGPT1, UBAC1, PLEKHA8P1, E2F6, PSME2, PPP3R1, CEP104, FLT4, H2AC18, TARBP2, UROD, ATG4A, SH2B1, ESM1, CMTR1, PCMT1, BPGM, ADNP2, GLRX5, BIK, IRX5, HAS2, EXT2, FICD, KEL,
DHX16, LRRC47, NOTCH4, SIGLEC6, ABCB9, TTC39A, TMCC2, HOXC6, PPFIBP1, FAM90A1, DENND1B, CSNK2A2, MZF1, MGAT5, KDM5A, TAP1, HTATSF1, ACTR5, PIGQ, ERMAP, SPINK2, CADM4, MMP1, LAMP3, DRAP1,
RGS13, RHAG, AKAP4, DYRK4, RMDN3, RNF14, MCCC1, SIL1, KCNS3, DUS1L, CSNK1A1, MINPP1, SNRNP25, FAHD2A, ZDHHC3, DCAF13, ENPP1, SLC25A14, MOSPD1, HMBS, COG2, CTCF, MARCHF8, RNF31, THOC2,
LTBP1, NPEPL1, HBQ1, HOXC11, XK, VAMP5, CDC50A, PINK1, C1orf159, SLC14A1, ADCY8, WDR26, POLR3C, GNL1, HAGH, DDIT3, BNIP3L, GPR4, HNRNPUL2, HIGD1B, TBCE, SORL1, RNF128, FOXK2, ZNF133,
BCKDHB, TTC13, ANKRD13C-DT, SPATA6, RASIP1, IDH3B, THTPA, CRYGB, RSAD2, PRKCQ, DNAH7, DEPP1, HARS1, H1-5, SIGLEC15, CYP2A13, CC2D2B, CSPP1, SLC4A1AP, PITPNC1, ZNF385D, EMC7, MTSS2, MTF2, NBAS,
IL6R, KIF2C, GSPT1, IFT140, NR2C2, MMRN2, NARF, CHI3L1, DMTN, GYPB, CRTAC1, ERCC3, BRD2, PHKA2, CCNL2, NCAN, THBD, SELENBP1, HS3ST3A1, ADGRL4, SCN4A, PTOV1, UGGT1, SLC46A3, EGR1,
PLSCR1, ZNF175, ZDHHC14, H2BC3, RNF11, PRDM9, GMCL1, BLM, NFKBIA, RANBP10, GPR50, INS, FSCN1, ANKEF1, PRAMEF10, CD3D, DNAJC3, TUBG1, CACNA1B, ZNF263, PIAS2, RNF123, SNX29, PPP2R2D, DDX1,
LRRC14, PKN2, SETD1A, POMT1

Decreased expression (275):
HLA-DRB1 CLEC2D HLA-DPA1 FLVCR2 HLA-DRA TPK1 SLC75A1 MSC MAGEA1 SNX24 MXRA5 CADM3 MAGEA12 ATP5MC2 FLNA SFMBT1 TTN CD19 KIF5C CHRDL1 RPL14 FN1 CD209 LAMB1 CEP15
HLA-DMA FAT4 TMEFF1 SPATS2L APOD EEA1 CFD KLHL41 RARA KLK13 MAP3K9 RFPL1S PAX9 IL2RA MOBP PLXNC1 PLP1 USP22 TRIP10 PCDH8 IMPDH2 YWHAZ DZIP3 LDB3 SV2B
PPP1CA CD302 NAAA RNF32 MAGEA3 PREP TPM3 EIF3H CYP2C18 EN2 RTL8C GRM7 CCL23 TUBB2A TCL1A CD37 FBLN1 UQCRB NUDT13 TMEM50A ADCY1 IGFBP4 HNRNPD ELAVL2 CCL13
MUC5B DDT CACNA1G TPD52 GSTM5 LILRB2 COL1A1 RTL8A SEPTIN11 DIO2 TNFRSF4 IGFLR1 CMA1 TBR1 LSP1 EDN3 C1QA STRA6 ADAMTSL4 PFKFB4 PFN1 CADPS IL21R EMP3 GUF1
SLC17A6 ECPAS CXCL14 PRDM1 TUBB6 RXRG PTBP2 ERC2 EIF3F TNNI2 ISLR PHF24 SFN FAM13C RUNX1T1 TMEM268 KLF2 GAS7 RPS25 PLEKHA2 SDC2 CCR7 TDP1 POPDC3 PEX5L
PRR4 CRYBG3 FOXN1 PDE6H SOX10 ZFYVE16 STARD13 N4BP3 SLC36A1 TAC1 TPSAB1 MAGI1 PGD TSPAN14 PRDX1 PDE3B GDI2 FBL P2RY10 AKT3 WDR82 RPL11 EIF4B FXYD1 EIF3D
CA3 PTMA LGALS14 SYNPO2L BAZ2B NEFH MFAP4 C1S PTDSS1 CDA CES1 EEF1D NFE2L3 SMCHD1 TBC1D19 BIN1 MOG ITIH5 FBLN2 VAV2 SST ENDOU ACD RPL12 MSH4
PKP3 ELOVL2 GRM3 TPTE HLA-DRB6 SLC25A6 DOK3 LSM7 HCK MYOT RPS20 ACTB KIAA0408 CD180 NID1 RIPOR1 FLNC PCDH7 SDC3 SERPINB9 C2CD5 FCMR CDK5R1 SBNO2 CD79A
KCNN4 CAPN6 FSTL1 ARAP2 CDH18 FGF9 RGS20 CHRNB3 RPL6 ULK4 MAB21L4 KRTAP4-7 RBL1 MDK COL5A1 GUCY2F FGR B4GALNT1 GOLM1 TNNC2 NCK2 PCBD1 SLC35H1 IL2 KCND3
PRB4 LILRB1 GPM6B RALB SNHG32 CSRP3 LUC7L2 ZNF205-AS1 ZNF189 MAGEL2 PAX5 JPT2 TMA16 NEUROD4 TMEM127 SMPX GAS2 NPY5R MAGEA10 PPP2R1A TMEM176B ANXA5 NOL10 PIEZO2 PAX7
BAIAP2 CPA4 CD81 TNNI1 ATXN1 NKAIN1 PLAGL1 CHML SDAD1 DCLRE1C SH3GL2 PLPP2 SLC25A24 LAMA2 ZNF804A ABLIM3 ZYX PXMP2 SERPINB4 PTCH1 RANBP17 NFKB1 MYH8 ADCY3 DOCK10
